# KRT5

Organism: Homo sapiens
Source: Harmonizome dataset LINCS L1000 CMAP CRISPR Knockout Consensus Signatures
Set type: gene perturbation
Association: gene-gene associations by differential expression of gene A following perturbation of gene B
Measurement: gene expression by L1000 assay

keratin 5, type II. The protein encoded by this gene is a member of the keratin gene family. The type II cytokeratins consist of basic or neutral proteins which are arranged in pairs of heterotypic keratin chains coexpressed during differentiation of simple and stratified epithelial tissues. This type II cytokeratin is specifically expressed in the basal layer of the epidermis with family member KRT14. Mutations in these genes have been associated with a complex of diseases termed epidermolysis bullosa simplex. The type II cytokeratins are clustered in a region of chromosome 12q12-q13. [provided by RefSeq, Jul 2008] (NCBI Entrez Gene Database, 3852)

Increased expression (250):
CXCL14, POSTN, CHAC1, PRPF4, MMP1, ASS1, SPRED2, THBS4, ALDH7A1, KRT14, DSP, NFATC3, KLF6, NPIPB3, ASPN, TUBB2B, SPRY4, RGS4, FABP4, NVL, TUBB2A, CALML5, AREG, MVP, AMDHD2,
NR4A2, LOXL1, BMP4, COMP, PITX3, FSTL1, SERPINF1, ISG15, COL3A1, PTN, CCN3, NPEPL1, HSPA1A, THBS1, FABP5, CD36, IFI6, UCHL1, PEG10, AK1, GPM6B, ZNF160, TUBB4B, PLAAT3, CCN2,
S100A7, TIMP3, WLS, CA2, PHLDA2, SPINK1, TUBB3, TXLNA, SERPINH1, INHBA, MYBPC1, ECM1, SFRP4, APOD, KRT1, COL1A1, ZFHX4, DDX21, AZU1, THBS2, ACTA2, COL10A1, ARID4A, ANK2, SWAP70,
GPX4, GAL, IL6R, LRRC15, GNAI1, CAPN3, JMJD6, IFI27, IRS2, TNS3, CCDC68, OAT, WASHC4, DST, GUSBP3, LAMP5, DKK1, EMP1, DDIT3, ATP8B1, ECPAS, PCOLCE, STK10, ZMAT3, COL5A1,
KRT16, CNN3, CLEC11A, MICAL1, GULP1, LOX, ADAM8, PIEZO2, TP53BP2, BPHL, GADD45A, ITPRID2, KLC1, TXN, PDGFRB, IMPA1, ZBTB20, EGR3, LCP1, SKIC2, DEGS1, IFRD1, DNAJA3, CXCL8, CD248,
RET, FBXW12, LPAR1, MFAP2, TRIO, PBX3, AKAP9, RFTN1, TNFRSF10B, PLK2, TENT5A, SLC4A4, CST1, ENAH, FBLN2, RUNX1, PLAT, EIF2S3, SPRY2, HMOX1, ABCA8, MYO1B, MIA, FGF1, MXRA8,
WSB1, GOLGA8H, ITGBL1, PPFIBP2, RGS16, SUGCT, GTF2H3, LGALS1, DNMT3A, RBM26, UBE2G2, DENND5A, FSCN1, LYN, STC2, CDC37, MX1, COL16A1, CRABP1, PKD1P1, MT3, FN1, CST6, MMP11, PTPRE,
LRRN3, TAGLN, SLC20A1, CLTB, GLA, COL5A2, SMC1A, SLURP1, TCTA, CTH, PHLDA1, ARMCX1, ZNF611, SRPX, SPON2, RRAGC, LCE2B, FKBP11, PCK1, NES, TRIB2, BANK1, CDKN2A, JPT1, GJA1,
MIR22HG, AHCYL2, ITGA6, GNG12, THY1, PMP2, HTRA1, CTSA, DSC1, ATP6V1G1, HAUS2, ADH1B, SH3BGRL3, SPATS2L, IL17RB, ZNF91, SNAI2, CDSN, HSD17B2, FLNC, RAMP1, MEG3, CCNL2, DSG1, ZBTB43,
MAB21L2, IRF7, LDHA, LY6D, FOSL1, G0S2, CCNG2, AKAP12, ME3, SLC75A1, FHL2, FGFR1, KLK5, VIM, LARS1, NSUN5P1, GRAMD2B, HABP4, ADIPOQ, BIN1, SIGLEC15, HSPA2, LRPAP1, CYP1A1, TYR

Decreased expression (249):
SSBP2, S100A8, PBX1, CPB1, CPE, MAGEA3, KYNU, AKR1C3, BRCA1, S100P, CSGALNACT1, MAP7, CPVL, CASP10, AKR1B10, CEACAM6, GIMAP6, RFC5, LYZ, KRT19, HBB, ALOX5, S100A9, TACSTD2, TM9SF3,
CPD, SLC24A3, LPAR6, EVI2A, FUCA1, RARRES1, ARG2, NTS, STC1, MYO5C, CLIC2, C1QB, TGM2, PRKACB, CARMIL1, AGR2, KRT18, CHN2, SNX10, DHRS2, GALNT12, GRIA2, GZMB, IFI16, FCER1G,
NDNF, MAGEA12, CXCL9, UGT2B28, SRC, TBC1D9, IGFBP5, ALDH1A1, JPT2, SPC25, PCSK1, GALNT7, DPYD, ZHX2, BLNK, ADAMDEC1, CCDC47, LCN2, UBP1, ID1, CTSS, TSPAN13, CD163, MS4A4A, TXNIP,
CLU, ALCAM, PAK1, VNN1, GIMAP4, MAL, IDH2, SPINT2, PTGS2, HHEX, CP, GZMA, CD38, LY96, ESR1, FGFR3, NMU, TXNDC9, WFDC2, CSRP3, CLEC2B, VWF, TAF15, ST6GAL1, SSX2IP,
ZBED2, NLGN4X, S100A12, APOL1, C1QA, NOVA1, ACAT2, PRIM1, PAN2, SLC7A7, FYB1, COQ2, INSR, SERPINA1, DUOX2, TLR1, KCNJ16, KRT13, CLDN10, ZNF467, AKR1C1, SUB1, LMO3, CD200, ARHGEF3,
TMEM106B, GBP1, NUCKS1, GLUL, CD40, IL13RA1, SAP30, CPA3, CCR2, NELL2, IDO1, PCP4, CD27, UGP2, HLA-DMB, EIF5A, TADA2A, TFPI2, LMNB1, CSTA, GPNMB, CASP4, UBE2E1, MDFIC, FZD6,
FGL2, IL15, CPS1, DEPTOR, FCER1A, CD2, CYBB, TAF9B, NDC80, MCTP1, SCARB2, CLEC10A, MRTFB, MUC16, DHCR24, ZBTB38, SVIL, IRF2, ELOVL6, GZMK, SCAMP1, AKR1C2, G6PD, MNDA, REPS2,
FPR1, PCLO, TPD52L1, CCNA2, OIP5, CD1E, OLFM4, CST3, RHOT1, JCHAIN, ALDH3A1, GCA, FBXL5, CETN2, RAPGEF5, CXCL10, GPM6A, HYOU1, LTA4H, ARRB2, INPP5A, COL4A6, SCNN1A, RAMP3, CDCP1,
VSIG4, ACP3, RAD51AP1, PDZK1IP1, DCAF11, SLPI, FBXO5, ERBB2, UNC45A, KRT15, ULK2, GIMAP5, TRIB3, CADPS2, ATF5, PLN, PTK2, HGSNAT, TMEM243, KIF11, USP1, ANP32A, FOXA1, ITGAE, NPM3,
RASGRP1, TIMELESS, FBXO21, CXCL1, RAB20, MAOA, KLRB1, CXCL11, LEPR, NEBL, PRSS16, DDR2, BAZ2B, ERAP2, MSLN, ENTPD1, CCL5, COPS4, FGFR2, NPL, NCAM1, IFT52, AQP1, ERMP1

Link: https://ncbi.nlm.nih.gov/gene/3852
